Organism: Homo sapiens
Source: Harmonizome dataset CM4AI KOLF21J CRISPRi Gene Perturbation Atlas
Set type: gene perturbation
Association: gene-gene perturbation associations by differential expression of gene A following perturbation of gene B
Measurement: gene expression by RNA-seq

Increased expression (236):
CARD16 ATP6V1G2 OTOGL UGT2B4 PTPN7 C2CD4D PHOSPHO1 SIRPB2 STMND1 CCNB3 C11orf16 REC114 PLA2G4E OR3A1 NR1I3 FCGR2A CLIP4 NPIPB15 TRIM73 ADGRG3 NPIPA6 B3GALT2 ANKRD55 SPI1 HTRA4
ZNF583 CD19 KRT72 UGT1A9 OXT B3GNT8 LGALS2 LIPN SIGLECL1 AADACL4 GPR52 MRC1 PARP3 NKAPL UGT1A8 MBLAC1 OLIG1 FOLR2 MUC5B GJA10 RSPO1 TCP11 TMEM191B SSTR5 CHRND
AFM FAM221B AZGP1 TBX15 ADAMTSL5 PGBDF TDRD6 TMEM151A TNFRSF13B RASL10A FAM240A MGAT4D DNAAF1 TMIGD1 SLC1A7 TMPRSS4 IFIT1B ASB5 MYPN FAM228A TZMP1 GIPC3 C4orf54 CIMAP1B H2AC19
GSG1L2 STPG3 PLPP4 INKA1 SMIM38 SQOR PRDM7 ASIC3 THSD7A ZIC4 ZSWIM2 DAO DSG1 VIT TUBA3E OR2A5 OR2A25 SRL TACSTD2 HAPLN2 LRRC73 FRK PABPC3 S100G GJD2
MYOT GDF10 OVOL3 DMBX1 PDE6C PCDHGB2 SMIM20 DUOX2 WDR49 ERICH6B WFDC8 ADAM2 SPINK9 NPBWR1 NANOGNB THTPA KLHL6 A3GALT2 ITGBL1 MAGEA2B F2RL2 GNA15 KRTAP5-11 HBE1 RSPH10B2
APOC2 MAB21L1 CCL24 CTSS CD27 RAB27A MOBP TTC22 STRC FOXN1 CRHBP FGR EPGN GABRR1 DRD2 PCDHGA4 BAHCC1 HCK ALOXE3 DSC1 CATIP LY6G6C GALR2 PTCRA BOLA2
PADI1 AGBL4 PRSS21 DBH ACSM4 NTSR2 VTCN1 MT1M FGF10 METTL21C SLC10A5 LPO MBOAT4 DES KRT15 AREG RHAG MS4A12 NLRP6 OR4D9 ITIH2 MESP2 CA4 HPCAL4 ZNF518B
RAMP2 ZWINT H3C1 MXRA8 TMEM186 CEP164 THOC1 KIF9 UBTD1 GOLT1A SLC25A13 L1TD1 HPD MAP1LC3A RSPH14 RDX TGFB2 SLC6A11 ZNF469 POU2AF3 TTLL13 DLGAP3 AP3D1 ATP6V0A1 MICAL1
TEKT5 CCDC124 MACIR PRRG3 CDH12 HAPSTR1 ITGB5 RMI2 DIAPH3 KPNA4 HTR3A CCZ1 SMARCA1 KDM5A RTN4IP1 TBC1D16 ATP11C LRRC1 BRD8 RSKR DDX55 COL9A1 CYP11A1 SLCO3A1 IAPP
MPRIP ZNF20 MYBPC2 FCHO2 VARS1 PSMD6 CREBBP CENPK FKBP3 UNC119B CCDC171

Decreased expression (105):
- CASP7 (caspase 7)
- C7orf78 (chromosome 7 open reading frame 78)
- TLCD2 (TLC domain containing 2)
- ANKRD31 (ankyrin repeat domain 31)
- PLEKHH2 (pleckstrin homology, MyTH4 and FERM domain containing H2)
- ADCY9 (adenylate cyclase 9)
- RABGGTA (Rab geranylgeranyltransferase subunit alpha)
- PANX2 (pannexin 2)
- CHMP1A (charged multivesicular body protein 1A)
- SLC39A11 (solute carrier family 39 member 11)
- ADIRF (adipogenesis regulatory factor)
- CHRNG (cholinergic receptor nicotinic gamma subunit)
- TMIGD2 (transmembrane and immunoglobulin domain containing 2)
- GJA4 (gap junction protein alpha 4)
- C7orf25 (chromosome 7 open reading frame 25)
- HTR4 (5-hydroxytryptamine receptor 4)
- FCRL5 (Fc receptor like 5)
- ASB14 (ankyrin repeat and SOCS box containing 14)
- AKR1C2 (aldo-keto reductase family 1 member C2)
- CLCF1 (cardiotrophin like cytokine factor 1)
- SERPINE3 (serpin family E member 3)
- FAM81B (family with sequence similarity 81 member B)
- ISM1 (isthmin 1)
- FXYD2 (FXYD domain containing ion transport regulator 2)
- C16orf54 (chromosome 16 open reading frame 54)
- DPPA3 (developmental pluripotency associated 3)
- FAM3D (FAM3 metabolism regulating signaling molecule D)
- P2RY11 (purinergic receptor P2Y11)
- SPEF2 (sperm flagellar and cilia associated 2)
- GDPD3 (glycerophosphodiester phosphodiesterase domain containing 3)
- OTOP2 (otopetrin 2)
- TMEM225B (transmembrane protein 225B)
- DAW1 (dynein assembly factor with WD repeats 1)
- ACP7 (acid phosphatase 7, tartrate resistant (putative))
- TRIM8 (tripartite motif containing 8)
- LMX1B (LIM homeobox transcription factor 1 beta)
- CCDC177 (coiled-coil domain containing 177)
- EPOP (elongin BC and polycomb repressive complex 2 associated protein)
- LTBP2 (latent transforming growth factor beta binding protein 2)
- KCNF1 (potassium voltage-gated channel modifier subfamily F member 1)
- DCAF12L2 (DDB1 and CUL4 associated factor 12 like 2)
- ZBTB16 (zinc finger and BTB domain containing 16)
- C1orf162 (chromosome 1 open reading frame 162)
- ABCA9 (ATP binding cassette subfamily A member 9)
- C17orf113 (chromosome 17 open reading frame 113)
- SMIM8 (small integral membrane protein 8)
- PCYOX1 (prenylcysteine oxidase 1)
- PTPRR (protein tyrosine phosphatase receptor type R)
- MRGBP (MRG domain binding protein)
- MMD (monocyte to macrophage differentiation associated)
- THEMIS2 (thymocyte selection associated family member 2)
- FGFR3 (fibroblast growth factor receptor 3)
- C2CD4C (C2 calcium dependent domain containing 4C)
- GRM2 (glutamate metabotropic receptor 2)
- TBC1D9B (TBC1 domain family member 9B)
- CYP2B6 (cytochrome P450 family 2 subfamily B member 6)
- TONSL (tonsoku like, DNA repair protein)
- FBLN1 (fibulin 1)
- UQCRC1 (ubiquinol-cytochrome c reductase core protein 1)
- TUBG1 (tubulin gamma 1)
- C3orf52 (chromosome 3 open reading frame 52)
- MARCHF5 (membrane associated ring-CH-type finger 5)
- DTYMK (deoxythymidylate kinase)
- PLCB1 (phospholipase C beta 1)
- CCDC192 (coiled-coil domain containing 192)
- ANKZF1 (ankyrin repeat and zinc finger peptidyl tRNA hydrolase 1)
- UIMC1 (ubiquitin interaction motif containing 1)
- ZC3H14 (zinc finger CCCH-type containing 14)
- ELOVL4 (ELOVL fatty acid elongase 4)
- BBS12 (Bardet-Biedl syndrome 12)
- IFI16 (interferon gamma inducible protein 16)
- TMED4 (transmembrane p24 trafficking protein 4)
- COX18 (cytochrome c oxidase assembly factor COX18)
- TWF1 (twinfilin actin binding protein 1)
- PCBD2 (pterin-4 alpha-carbinolamine dehydratase 2)
- TPD52 (tumor protein D52)
- BAIAP2L1 (BAR/IMD domain containing adaptor protein 2 like 1)
- RBM34 (RNA binding motif protein 34)
- UNC5CL (unc-5 family C-terminal like)
- EIF2D (eukaryotic translation initiation factor 2D)
- PDE4D (phosphodiesterase 4D)
- TMEM130 (transmembrane protein 130)
- PANK4 (pantothenate kinase 4 (inactive))
- NME4 (NME/NM23 nucleoside diphosphate kinase 4)
- BHLHE41 (basic helix-loop-helix family member e41)
- LDB3 (LIM domain binding 3)
- DUSP15 (dual specificity phosphatase 15)
- SLC10A4 (solute carrier family 10 member 4)
- SH2D4A (SH2 domain containing 4A)
- SUPT7L (SPT7 like, STAGA complex subunit gamma)
- PPP1CB (protein phosphatase 1 catalytic subunit beta)
- TMEM121B (transmembrane protein 121B)
- SNX32 (sorting nexin 32)
- CDKL4 (cyclin dependent kinase like 4)
- SGCZ (sarcoglycan zeta)
- AGL (amylo-alpha-1,6-glucosidase and 4-alpha-glucanotransferase)
- HARBI1 (harbinger transposase derived 1)
- ARPC3 (actin related protein 2/3 complex subunit 3)
- GSS (glutathione synthetase)
- CRTC3 (CREB regulated transcription coactivator 3)
- CHIC1 (cysteine rich hydrophobic domain 1)
- LMO4 (LIM domain only 4)
- CTSK (cathepsin K)
- ITPK1 (inositol-tetrakisphosphate 1-kinase)
- DNAJC25 (DnaJ heat shock protein family (Hsp40) member C25)

Gene list: FOXR2
forkhead box R2.  (NCBI Entrez Gene Database, 139628)
